Gene set: K562 S3I-201 1ΜM 24H
Species: Homo sapiens
Database: Enrichr library Sciplex Drug Perturbation Signatures 2025
Set type: genes differentially expressed after treatment with a drug or compound
Resource: https://jaspar.elixir.no/

Up-regulated or higher (498):
ZBTB44 PTBP1 MAP2K5 ASH2L TMEM117 YWHAE WDSUB1 LCOR CCAR1 DNTTIP2 TTC3 TAX1BP1 DMXL1 HIBADH PRKACB ASH1L PCDH9 KIF2A KDM2A CMC4 TOX4 IQGAP2 GNAQ YBX1 PLCL1
CHD4 HBG2 ADAMTS14 COMMD1 MCM8 ARID3A RAD18 NDUFS1 YTHDF2 ZNF746 MDK MICU2 DHCR7 XRCC4 CLSPN BPTF USP20 FAM178B EXOC6 REEP5 PPP2R5C TFCP2 HMBS OTULIN KLHDC4
HIPK2 WDR70 KSR1 CFH NGLY1 GOLGA8A RESF1 MACROH2A1 FAM53C EYA3 TMEM63A HNRNPD CDKAL1 FUCA2 USP33 PRAME ELP2 RANBP2 SNX6 CLIC1 ETFDH MTHFR UBE2Z EIF3B DCTPP1
APOBEC3C PPIL2 RNF216 CCT4 ACADM SMARCAD1 WSB1 SNRPD3 RPN2 NDRG1 PRKAR1B ELP4 MYCBP2 MRPL1 CARS2 LDLR LIN9 USO1 CIAO2A TM9SF4 NKTR SLC25A15 ITPRIP TUT4 SPNS1
NARS1 SAPCD2 DENND4A SREBF2 NCKAP1L DYM NDUFV1 LRIF1 H2AZ1 KIAA0586 PSME3IP1 MTDH MKLN1 FAM78A RNF19A LRIG2 NONO ANK3 RPL30 DUT CDK8 CPED1 ARHGAP24 LRP12 ACLY
ATAD2 SPC25 ITGB1 PGK1 PRPF40A SCLT1 PIGN CALU STRBP TAF1B ASXL2 WDR13 PFKFB4 XRRA1 HDGFL3 YIF1B MOB3A SRSF10 ABL1 CPEB4 UBAC2 RPL37A KLHL8 KIFAP3 MRTFA
UBA52 ECE1 GPR107 NECTIN2 DLK1 AFG1L FTL UBE2L3 ANKRD12 CTSB PRP4K PSMD5 CSTF3 CSMD1 ERCC6L2 FBXO9 RTN3 EZH2 TIMP1 SRSF4 IGF2R RANBP9 P4HB RAB23 MAGI1
TNPO3 CLIP1 SELENOI SET HNRNPA1 SPTA1 TRPM3 PKP4 PPP1R8 TXNDC12 GALNT11 RPL32 NUDT3 ZNF714 NPEPPS RBM15 TAFA2 SYNRG SLC25A12 UPF3A SRRM1 IPO11 ZFPM2 DIDO1 EEF2
GSPT1 SEC31A POM121C ZNF562 KCNK1 GAPDH RPL5 PCGF6 KCTD20 EPB41 STAU2 SPATS2 ENSA RPS3 ACER3 GOLGA2 PTPRJ CHAF1A SLC25A21 GTF3C4 ATAD5 SNX9 INTS3 MCM3 NAMPT
MARCHF7 PABPC1 XPO5 MYADM ENO1 NT5C3A KEAP1 PRKDC FAM13A SFTPA2 DHX9 AP1G1 KLF16 KLHL23 PTPN11 RAI14 PJA2 TAPT1 MIER1 CENPN SMAP2 TTL KAZN FOXRED2 SENP6
RCC2 JUP SSR3 EDEM3 RPS29 VIRMA TXNRD1 PDAP1 FAF1 STAT3 RNF138 RO60 NOSTRIN BSG RBM6 XIAP NOL4L RPS2 STEAP1B XXYLT1 SCAP SRRM2 LMAN2 MPG SQSTM1
PHIP FAM222B SEC24D ZNF2 SERPINB9 RPLP2 HSP90AA1 ADSS2 PPIG WDR36 EIF3K SSR2 IMMP2L PPP1R9B TFRC NOL10 PCYT1A DOCK9 SNX13 UBE2E3 CAP1 KIF21A SSBP2 UBAC1 GALNT5
ST3GAL2 GPCPD1 SOS2 ELOA PHTF2 CSTPP1 NCAPG2 SLC25A37 IKZF1 ZNF251 CEP350 RARS1 RPL3 NR3C1 RPS6 SLC5A3 COPG2 HMGB2 PIGL WDFY1 ZEB2 ELOVL6 CLNS1A COG4 SON
GEN1 CARD8 RPL4 STK40 KIF2C ATRX RUNX1 PPP2R5E MTOR SLC6A8 DGCR8 TPR SLC7A1 ATP6V0A1 KMT2A ARID1A PRKN STAT5B NSMCE1 WBP2 WDR4 WAPL BLM BRD7 ATF6
SND1 RSL1D1 INTS7 PSIP1 H2AC6 STMN1 NEMF PPP1CC SLC25A3 GRB2 PLAGL1 APPBP2 ATM PSME4 CERT1 ACBD6 FHIT PSMD7 AAGAB SIAH1 ARL8B LYPLA1 MFGE8 NCOA6 TUBA1C
CAPNS1 RPLP1 FLOT2 SREK1IP1 NASP LOC112694756 NPRL3 TUBA1B FTH1 PRIM2 SMIM13 SSR4 RNF111 MRPS25 ARCN1 HIC2 GNS SCD ACYP2 POTEF TRNAU1AP GGH RPLP0 SMARCC2 ZNRF1
MAGOHB GLUL ATP5F1A DCAF10 KDELR1 FUS USP15 BCL2L1 RAP1A DIMT1 SLC71A2 CMC2 ERBIN CAPZA1 TOMM20 NUP214 NDUFC1 EGR1 EZR TMBIM6 MDH2 ADARB1 PPP4R3B TUBB GPATCH8
PDIA6 VDAC2 NUCKS1 ALDH1A2 RPS6KC1 OLA1 GNPDA1 RCOR1 RPL15 EHBP1 AFF1 ABI2 AK4 HSPD1 NADK EPHB4 TMEM267 BCLAF1 GFOD2 RPS8 TOP2A HNRNPF SPPL2A ARGLU1 ZNF518B
IWS1 TMEM131L PTTG1IP VPS52 UHMK1 MAPK8 CDC27 MFSD12 ADNP MUSK CENPK MECR CDC123 CCNI KDM5B CD63 KPNB1 NFE2L2 SNX29 SLC7A11 NPM1 CRKL SQLE NCOA4 ZNF395
PHF19 MED13 FAT1 GOLIM4 PRR11 ATG7 DPY19L4 ILRUN NETO2 AZIN2 UBXN7 ANAPC16 USP3 FNDC3B MRPL13 FANCI GAB2 ITGA5 NKAP HBG1 RPL23 PPP2CB SORBS1

Down-regulated or lower (498):
AARS1 ABHD2 ABHD3 ACACA ACSL3 ACTR2 ADAM17 ADAMTS3 ADCY7 ADGRV1 ADIPOR2 AFG2A AFG3L2 AGO3 AHDC1 AIG1 AK1 AMBRA1 AMMECR1 ANAPC5 ANGPT1 ANK1 ANKRD11 ANKRD23 ANKRD28
AP3B1 APBB2 ARHGAP11B ARHGAP6 ARID2 ARL15 ASPM ATOSA ATP2A2 ATP2C1 AZIN1 B3GALNT2 B4GALT5 BACH2 BRAF BZW2 CAB39 CAMK2G CARD11 CASP9 CBFA2T2 CBL CC2D1A CCDC66 CCND3
CCNY CCT3 CDC14A CDC42BPA CDCA8 CDCP1 CDK13 CDR2 CELF1 CEP170 CEP295 CEP85L CFAP161 CHD1 CHD3 CHEK2 CHST11 CLIC4 CLINT1 CMBL CMIP CNKSR3 CNOT10 CNST COA1
COMT COPB1 CORO1C CPSF2 CRADD CREBBP CRLF3 CTBP2 CTNNA1 CUL1 CUX1 CYB5B CYBA DARS1 DBF4B DCAF1 DCAF13 DCUN1D1 DDI2 DDX18 DHDDS DHX36 DIAPH1 DIAPH3 DIP2B
DMD DNAJB6 DNAJC11 DNAJC2 DNAJC3 DNAJC6 DNAJC9 DNM2 DOCK8 DSTYK DTL DYNC1H1 E2F3 ECI1 ECPAS EFR3A EFTUD2 EIF4G3 EIPR1 ELF2 EMC3 EML4 EPHB6 EPRS1 EPS15L1
ERC1 EXT1 FAM168B FAM20B FAM3C FBXL13 FBXL19 FBXO17 FBXW11 FBXW7 FCHSD2 FDFT1 FDPS FGF13 FKBP5 FLNA FLNB FNBP1 FNBP4 FNDC3A FNIP2 FOXJ3 G3BP2 GAB3 GALNT2
GAN GAPVD1 GART GATAD2B GCLM GDA GFM1 GFOD1 GFPT1 GK5 GLE1 GMCL1 GMDS GOLGA3 GOLGA8B GPSM2 GSE1 GTF2E2 HBE1 HDAC8 HIF1A HIPK3 HNRNPR HOOK3 HPCAL1
HSPA9 HSPB1 ICE2 IDH1 IGBP1 IGF1R IGF2BP1 IGF2BP3 IGSF1 INPP4A INVS IQGAP1 ITCH ITFG1 ITGB3BP ITSN2 KATNBL1 KDM2B KDM5A KIAA0513 KIF14 KIF15 KLHDC10 KLHL22 KPNA2
KRT19 LASP1 LETMD1 LIMS1 LMBR1 LPCAT3 LRBA LRCH3 LRPPRC LRRC8B LRRFIP2 LYRM4 MACC1 MACF1 MAGI3 MAML2 MAN1A1 MAN1A2 MANBA MAP2K2 MAP3K5 MAP4 MAP4K3 MAP7 MAPK1
MARCHF3 MBNL1 MBNL2 MBOAT1 MBTD1 MDN1 MED13L MED27 MEGF8 METAP1D MFSD11 MIB1 MICAL2 MMS19 MOB3B MPV17 MRRF MYB MZT2A N4BP2L2 NAP1L1 NAP1L4 NCALD NCKAP1 NCOA2
NCOR1 NDUFAB1 NDUFV3 NEB NEDD4L NFAT5 NLRP1 NMRAL1 NMU NOP58 NR2C1 NR2C2 NR6A1 NRCAM NRF1 NRIP1 NUDT5 NUFIP2 NUP153 NUP155 NUP160 NUP98 OPA3 PA2G4 PAFAH1B1
PAPOLA PCED1B PCMTD1 PDE3B PDS5A PGPEP1 PHF20 PHKB PI4KA PI4KB PIAS2 PIBF1 PIK3R4 PIP4K2A PITPNA PLA2G12A POLK POLR1A POLR1B POLR2B PPHLN1 PPIB PPIP5K2 PPM1G PPM1H
PPP2R2D PPP6R2 PPP6R3 PRKAR2B PRKCA PRKCB PRR16 PRRC2A PSMC2 PSMD12 PTBP2 PTK2 PTPN12 PTPN7 PTPRA PUS7L PXDN QRICH1 RAB10 RAB11FIP1 RAB27A RABGAP1L RAD51B RAD54L RAD54L2
RAD9A RALGAPA1 RAP1B RAPGEF2 RASSF3 RC3H2 RCL1 RCOR3 RNASE3 RNF145 RNF168 RNF169 RNFT2 RPL19 RPL27A RPL28 RPL36A RPL37 RPL8 RPS4X RPS6KB1 RRAS2 RSRC1 RUBCN RUSC2
RYBP SAE1 SAFB SAMSN1 SAP130 SBF2 SCAI SCAND3 SCARB1 SCN9A SEC14L1 SEC23IP SEC24B SEH1L SEMA3A SEMA3C SEPTIN6 SEPTIN9 SERBP1 SERF2 SETD5 SETX SF3A3 SGMS1 SIK2
SIK3 SIPA1L1 SIPA1L3 SLC19A1 SLC20A2 SLC25A16 SLC27A5 SLC2A3 SLC35E2B SLC38A1 SLC39A14 SLC4A2 SLC6A6 SLC7A5 SLF2 SMAD3 SMARCA2 SMARCA4 SMC6 SMYD3 SOS1 SPATA17 SPG11 SPPL3 SRMS
SRPK2 SS18 SSBP3 SSH2 ST3GAL3 ST8SIA6 STAG2 STIL STIM1 STIP1 STRIP2 STXBP3 SUGP2 SYNGAP1 TAF15 TAF3 TAOK1 TAOK3 TASOR2 TBC1D22A TBC1D5 TBCE TBL1X TCF12 TCF3
TET1 TJP1 TLK2 TM7SF3 TM9SF2 TMEM135 TMEM161B TMEM164 TMEM209 TMEM245 TMEM39B TMEM41B TNIK TNKS TNPO1 TNRC6B TOP6BL TOR1AIP2 TP53 TPST2 TRA2A TRAK1 TRAPPC12 TRAPPC8 TRAPPC9
TRIM38 TSLIG1 TTC21B TTC28 TUSC3 TYK2 TYW1 TYW1B UBA6 UBE2E1 UBE3D UBR4 UBXN2A UCHL5 UFD1 UGP2 ULK4 URB1 USP25 USP34 USP39 USP47 UVRAG VCL VOPP1
VPS13B WARS1 WDR20 WNK1 WRN WWC2 XPC XRN1 YARS1 YES1 ZBTB35 ZC3HC1 ZCCHC17 ZCCHC7 ZFAND3 ZNF146 ZNF148 ZNF292 ZNF326 ZNF398 ZSCAN5A ZSWIM6 ZZZ3
